Gene list: LJP005 A375 24H-tozasertib-10
Species: Homo sapiens
Database: Enrichr library LINCS L1000 Chem Pert
Set type: genes differentially expressed after treatment with a drug or compound
Resource: https://clue.io/

Up-regulated or higher (124):
- ASS1 (argininosuccinate synthase 1)
- CX3CR1 (C-X3-C motif chemokine receptor 1)
- GAS6 (growth arrest specific 6)
- SLC6A8 (solute carrier family 6 member 8)
- SIDT2 (SID1 transmembrane family member 2)
- HMOX1 (heme oxygenase 1)
- ANGPTL2 (angiopoietin like 2)
- ATF3 (activating transcription factor 3)
- SPP1 (secreted phosphoprotein 1)
- CTSK (cathepsin K)
- FOXO4 (forkhead box O4)
- IFI30 (IFI30 lysosomal thiol reductase)
- FXYD3 (FXYD domain containing ion transport regulator 3)
- CBS (cystathionine beta-synthase)
- GBP2 (guanylate binding protein 2)
- TYROBP (transmembrane immune signaling adaptor TYROBP)
- COLEC12 (collectin subfamily member 12)
- TPP1 (tripeptidyl peptidase 1)
- PLA2G2A (phospholipase A2 group IIA)
- CFB (complement factor B)
- MFAP5 (microfibril associated protein 5)
- LY96 (lymphocyte antigen 96)
- PDGFC (platelet derived growth factor C)
- NEAT1 (nuclear paraspeckle assembly transcript 1)
- INSIG1 (insulin induced gene 1)
- H2AC6 (H2A clustered histone 6)
- BTG2 (BTG anti-proliferation factor 2)
- KDELR3 (KDEL endoplasmic reticulum protein retention receptor 3)
- IER5 (immediate early response 5)
- IFI6 (interferon alpha inducible protein 6)
- FDFT1 (farnesyl-diphosphate farnesyltransferase 1)
- CA12 (carbonic anhydrase 12)
- MAGEA6 (MAGE family member A6)
- TRIM22 (tripartite motif containing 22)
- HMGCS1 (3-hydroxy-3-methylglutaryl-CoA synthase 1)
- MDK (midkine)
- CDKN1A (cyclin dependent kinase inhibitor 1A)
- PLA2G4A (phospholipase A2 group IVA)
- PTGS1 (prostaglandin-endoperoxide synthase 1)
- SELENBP1 (selenium binding protein 1)
- THBS2 (thrombospondin 2)
- FDXR (ferredoxin reductase)
- WIPI1 (WD repeat domain, phosphoinositide interacting 1)
- SERPINF1 (serpin family F member 1)
- LDLR (low density lipoprotein receptor)
- P2RX4 (purinergic receptor P2X 4)
- CD55 (CD55 molecule (Cromer blood group))
- SQLE (squalene epoxidase)
- FADS1 (fatty acid desaturase 1)
- BEX1 (brain expressed X-linked 1)
- MTSS1 (MTSS I-BAR domain containing 1)
- CPQ (carboxypeptidase Q)
- TSC22D3 (TSC22 domain family member 3)
- SLC7A7 (solute carrier family 7 member 7)
- ALOX5 (arachidonate 5-lipoxygenase)
- FOXN3 (forkhead box N3)
- DSC3 (desmocollin 3)
- GJA1 (gap junction protein alpha 1)
- RGS1 (regulator of G protein signaling 1)
- SULT1A1 (sulfotransferase family 1A member 1)
- MVP (major vault protein)
- PIK3IP1 (phosphoinositide-3-kinase interacting protein 1)
- RNASE4 (ribonuclease A family member 4)
- EFNA1 (ephrin A1)
- ANXA4 (annexin A4)
- CD52 (CD52 molecule)
- SULF1 (sulfatase 1)
- PEG10 (paternally expressed 10)
- TBC1D8B (TBC1 domain family member 8B)
- UGT2B17 (UDP glucuronosyltransferase family 2 member B17)
- TLE4 (TLE family member 4, transcriptional corepressor)
- CD14 (CD14 molecule)
- COCH (cochlin)
- H2BC5 (H2B clustered histone 5)
- HLA-DQA1 (major histocompatibility complex, class II, DQ alpha 1)
- PIR (pirin)
- TMEM135 (transmembrane protein 135)
- SNX7 (sorting nexin 7)
- TOB1 (transducer of ERBB2, 1)
- ST6GALNAC2 (ST6 N-acetylgalactosaminide alpha-2,6-sialyltransferase 2)
- SH3BGRL (SH3 domain binding glutamate rich protein like)
- PRUNE2 (prune homolog 2 with BCH domain)
- PYCARD (PYD and CARD domain containing)
- NUPR1 (nuclear protein 1, transcriptional regulator)
- CYP51A1 (cytochrome P450 family 51 subfamily A member 1)
- CCNG2 (cyclin G2)
- RNASE1 (ribonuclease A family member 1, pancreatic)
- PDZK1IP1 (PDZK1 interacting protein 1)
- GPNMB (glycoprotein nmb)
- CEBPD (CCAAT enhancer binding protein delta)
- C1RL (complement C1r subcomponent like)
- DDB2 (damage specific DNA binding protein 2)
- SCGB2A1 (secretoglobin family 2A member 1)
- FCGBP (Fc gamma binding protein)
- MME (membrane metalloendopeptidase)
- BTG1 (BTG anti-proliferation factor 1)
- HERPUD1 (homocysteine inducible ER protein with ubiquitin like domain 1)
- RND3 (Rho family GTPase 3)
- ZMAT3 (zinc finger matrin-type 3)
- MAGED2 (MAGE family member D2)
- CD163 (CD163 molecule)
- AHNAK2 (AHNAK nucleoprotein 2)
- SCGB1D2 (secretoglobin family 1D member 2)
- KLHL24 (kelch like family member 24)
- IRF9 (interferon regulatory factor 9)
- SGK1 (serum/glucocorticoid regulated kinase 1)
- CCN2 (cellular communication network factor 2)
- TFAP2A (transcription factor AP-2 alpha)
- FCER1G (Fc epsilon receptor Ig)
- ORAI3 (ORAI calcium release-activated calcium modulator 3)
- CLIC5 (CLIC family member 5)
- ANG (angiogenin)
- HBP1 (HMG-box transcription factor 1)
- HMGCR (3-hydroxy-3-methylglutaryl-CoA reductase)
- SESN1 (sestrin 1)
- TNNT1 (troponin T1, slow skeletal type)
- TOX3 (TOX high mobility group box family member 3)
- DCN (decorin)
- MAGEA3 (MAGE family member A3)
- CXCR4 (C-X-C motif chemokine receptor 4)
- TMEM45A (transmembrane protein 45A)
- SCD (stearoyl-CoA desaturase)
- ABLIM1 (actin binding LIM protein 1)
- H2BC12 (H2B clustered histone 12)

Down-regulated or lower (85):
- ABCE1 (ATP binding cassette subfamily E member 1)
- ACOT7 (acyl-CoA thioesterase 7)
- ALDH1A3 (aldehyde dehydrogenase 1 family member A3)
- AMD1 (adenosylmethionine decarboxylase 1)
- BRCA1 (BRCA1 DNA repair associated)
- BZW1 (basic leucine zipper and W2 domains 1)
- CAB39 (calcium binding protein 39)
- CBFB (core-binding factor subunit beta)
- CCND1 (cyclin D1)
- CCND2 (cyclin D2)
- CCNE2 (cyclin E2)
- CD24 (CD24 molecule)
- CDC25A (cell division cycle 25A)
- CDC42 (cell division cycle 42)
- CDC6 (cell division cycle 6)
- CDCA4 (cell division cycle associated 4)
- CDK1 (cyclin dependent kinase 1)
- CEMIP2 (cell migration inducing hyaluronidase 2)
- CSGALNACT1 (chondroitin sulfate N-acetylgalactosaminyltransferase 1)
- DCBLD2 (discoidin, CUB and LCCL domain containing 2)
- DKK1 (dickkopf Wnt signaling pathway inhibitor 1)
- DTL (denticleless E3 ubiquitin protein ligase adapter)
- DUSP6 (dual specificity phosphatase 6)
- EDNRB (endothelin receptor type B)
- EFHD2 (EF-hand domain family member D2)
- EIF2S1 (eukaryotic translation initiation factor 2 subunit alpha)
- ENPP2 (ectonucleotide pyrophosphatase/phosphodiesterase 2)
- EREG (epiregulin)
- FEN1 (flap structure-specific endonuclease 1)
- FGF13 (fibroblast growth factor 13)
- FOSL1 (FOS like 1, AP-1 transcription factor subunit)
- GINS2 (GINS complex subunit 2)
- H4C3 (H4 clustered histone 3)
- HMGA2 (high mobility group AT-hook 2)
- HNRNPAB (heterogeneous nuclear ribonucleoprotein A/B)
- HNRNPD (heterogeneous nuclear ribonucleoprotein D)
- HOXC6 (homeobox C6)
- HSPH1 (heat shock protein family H (Hsp110) member 1)
- IGFBP3 (insulin like growth factor binding protein 3)
- ITM2A (integral membrane protein 2A)
- KRT7 (keratin 7)
- MCM10 (minichromosome maintenance 10 replication initiation factor)
- MCM3 (minichromosome maintenance complex component 3)
- MCM4 (minichromosome maintenance complex component 4)
- MCM6 (minichromosome maintenance complex component 6)
- MCUR1 (mitochondrial calcium uniporter regulator 1)
- MELK (maternal embryonic leucine zipper kinase)
- MLLT11 (MLLT11 transcription factor 7 cofactor)
- MSX1 (msh homeobox 1)
- MTHFD1 (methylenetetrahydrofolate dehydrogenase, cyclohydrolase and formyltetrahydrofolate synthetase 1)
- MYBL2 (MYB proto-oncogene like 2)
- NET1 (neuroepithelial cell transforming 1)
- NFIB (nuclear factor I B)
- NOLC1 (nucleolar and coiled-body phosphoprotein 1)
- NOP56 (NOP56 ribonucleoprotein)
- PAICS (phosphoribosylaminoimidazole carboxylase and phosphoribosylaminoimidazolesuccinocarboxamide synthase)
- PFKP (phosphofructokinase, platelet)
- PHLDA1 (pleckstrin homology like domain family A member 1)
- PODXL (podocalyxin like)
- PTGES3 (prostaglandin E synthase 3)
- RBM14 (RNA binding motif protein 14)
- RFC2 (replication factor C subunit 2)
- RRM2 (ribonucleotide reductase regulatory subunit M2)
- SEPHS1 (selenophosphate synthetase 1)
- SERPINE2 (serpin family E member 2)
- SLC20A1 (solute carrier family 20 member 1)
- SLC37A4 (solute carrier family 37 member 4)
- SLC5A6 (solute carrier family 5 member 6)
- SMAGP (small cell adhesion glycoprotein)
- SPRY4 (sprouty RTK signaling antagonist 4)
- SRM (spermidine synthase)
- SRSF2 (serine and arginine rich splicing factor 2)
- SRSF7 (serine and arginine rich splicing factor 7)
- STC1 (stanniocalcin 1)
- STX1A (syntaxin 1A)
- TACSTD2 (tumor associated calcium signal transducer 2)
- TFDP1 (transcription factor Dp-1)
- TGFA (transforming growth factor alpha)
- TGFBR2 (transforming growth factor beta receptor 2)
- TNC (tenascin C)
- TRIP13 (thyroid hormone receptor interactor 13)
- TSPAN13 (tetraspanin 13)
- TSPAN8 (tetraspanin 8)
- XRCC5 (X-ray repair cross complementing 5)
- ZFP36L1 (ZFP36 like 1 zinc finger CCCH-type)
